Organism: Homo sapiens
Source: Enrichr library LINCS L1000 Chem Pert
Set type: genes differentially expressed after treatment with a drug or compound
Resource: https://clue.io/

Up-regulated or higher (38):
- CLN8 (CLN8 transmembrane ER and ERGIC protein)
- AP3D1 (adaptor related protein complex 3 subunit delta 1)
- CRY2 (cryptochrome circadian regulator 2)
- HLA-DRA (major histocompatibility complex, class II, DR alpha)
- SEC63 (SEC63 protein translocation regulator)
- CTDSP2 (CTD small phosphatase 2)
- NKAPD1 (NKAP domain containing 1)
- FAIM (Fas apoptotic inhibitory molecule)
- GTF2H3 (general transcription factor IIH subunit 3)
- EIF3M (eukaryotic translation initiation factor 3 subunit M)
- GHR (growth hormone receptor)
- ACVR1 (activin A receptor type 1)
- ATXN2L (ataxin 2 like)
- NOP14-AS1 (NOP14 antisense RNA 1)
- DHRS12 (dehydrogenase/reductase 12)
- FZD1 (frizzled class receptor 1)
- CNPPD1 (cyclin Pas1/PHO80 domain containing 1)
- CLDN7 (claudin 7)
- MOCS2 (molybdenum cofactor synthesis 2)
- B4GALT1 (beta-1,4-galactosyltransferase 1)
- BCL2 (BCL2 apoptosis regulator)
- APC2 (APC regulator of Wnt signaling pathway 2)
- ERAL1 (Era like 12S mitochondrial rRNA chaperone 1)
- BIRC2 (baculoviral IAP repeat containing 2)
- ARHGEF4 (Rho guanine nucleotide exchange factor 4)
- APMAP (adipocyte plasma membrane associated protein)
- DNAJA2 (DnaJ heat shock protein family (Hsp40) member A2)
- DCK (deoxycytidine kinase)
- CD44 (CD44 molecule (IN blood group))
- TLCD3A (TLC domain containing 3A)
- CARD8 (caspase recruitment domain family member 8)
- EIF3B (eukaryotic translation initiation factor 3 subunit B)
- ASAP2 (ArfGAP with SH3 domain, ankyrin repeat and PH domain 2)
- WIPF2 (WAS/WASL interacting protein family member 2)
- CD40 (CD40 molecule)
- NPRL3 (NPR3 like, GATOR1 complex subunit)
- ARL6IP1 (ARL6 interacting reticulophagy regulator 1)
- GRN (granulin precursor)

Down-regulated or lower (16):
AOX1, ARHGAP28, ATP2B1, BET1, CA12, CALU, CRYZ, DCPS, DSG2, FAT1, HGF, HNRNPH2, P4HA2, PLEKHH3, ST7, UBE2J1

Gene list: CPC008 MCF7 6H-vu0418934-2-10.0
